Organism: Homo sapiens
Source: Enrichr library LINCS L1000 Chem Pert
Set type: genes differentially expressed after treatment with a drug or compound
Resource: https://clue.io/

Up-regulated or higher (135):
- ABCA5 (ATP binding cassette subfamily A member 5)
- ABI2 (abl interactor 2)
- ACTG1 (actin gamma 1)
- ADA (adenosine deaminase)
- ADAM11 (ADAM metallopeptidase domain 11)
- ADAMTS7 (ADAM metallopeptidase with thrombospondin type 1 motif 7)
- ADCY2 (adenylate cyclase 2)
- ADCYAP1 (adenylate cyclase activating polypeptide 1)
- AKR1B1 (aldo-keto reductase family 1 member B)
- AKR7A2 (aldo-keto reductase family 7 member A2)
- AKT1 (AKT serine/threonine kinase 1)
- AKT3 (AKT serine/threonine kinase 3)
- ALDOB (aldolase, fructose-bisphosphate B)
- AMACR (alpha-methylacyl-CoA racemase)
- AMDHD2 (amidohydrolase domain containing 2)
- ANP32A (acidic nuclear phosphoprotein 32 family member A)
- APBB2 (amyloid beta precursor protein binding family B member 2)
- APEH (acylaminoacyl-peptide hydrolase)
- ARHGAP33 (Rho GTPase activating protein 33)
- ARHGAP35 (Rho GTPase activating protein 35)
- ARID5B (AT-rich interaction domain 5B)
- ASB4 (ankyrin repeat and SOCS box containing 4)
- ASMTL (acetylserotonin O-methyltransferase like)
- ASRGL1 (asparaginase and isoaspartyl peptidase 1)
- ATN1 (atrophin 1)
- ATP2B3 (ATPase plasma membrane Ca2+ transporting 3)
- ATRAID (all-trans retinoic acid induced differentiation factor)
- ATXN10 (ataxin 10)
- B9D2 (B9 domain containing 2)
- BAP1 (BRCA1 associated deubiquitinase 1)
- BCAT2 (branched chain amino acid transaminase 2)
- BHLHE40 (basic helix-loop-helix family member e40)
- BIRC3 (baculoviral IAP repeat containing 3)
- C11orf71 (chromosome 11 open reading frame 71)
- C5 (complement C5)
- C6orf62 (chromosome 6 open reading frame 62)
- CACNA1A (calcium voltage-gated channel subunit alpha1 A)
- CACNA1I (calcium voltage-gated channel subunit alpha1 I)
- CALU (calumenin)
- CAPG (capping actin protein, gelsolin like)
- CAV2 (caveolin 2)
- CBLL1 (Cbl proto-oncogene like 1)
- CCDC106 (coiled-coil domain containing 106)
- CCDC144A (coiled-coil domain containing 144A)
- CCKAR (cholecystokinin A receptor)
- CCL25 (C-C motif chemokine ligand 25)
- CCR9 (C-C motif chemokine receptor 9)
- CDC45 (cell division cycle 45)
- CDHR1 (cadherin related family member 1)
- CDKN2D (cyclin dependent kinase inhibitor 2D)
- CELF3 (CUGBP Elav-like family member 3)
- CEP76 (centrosomal protein 76)
- CFH (complement factor H)
- CIB2 (calcium and integrin binding family member 2)
- COLGALT2 (collagen beta(1-O)galactosyltransferase 2)
- COPZ2 (coat protein complex I subunit zeta 2)
- COX16 (cytochrome c oxidase assembly factor COX16)
- CPD (carboxypeptidase D)
- CPT1A (carnitine palmitoyltransferase 1A)
- CRCP (CGRP receptor component)
- CTRB2 (chymotrypsinogen B2)
- CUL9 (cullin 9)
- CYLD (CYLD lysine 63 deubiquitinase)
- CYP2E1 (cytochrome P450 family 2 subfamily E member 1)
- CYP2J2 (cytochrome P450 family 2 subfamily J member 2)
- CYP2R1 (cytochrome P450 family 2 subfamily R member 1)
- DAPK1 (death associated protein kinase 1)
- DBP (D-box binding PAR bZIP transcription factor)
- DCTD (dCMP deaminase)
- DICER1 (dicer 1, ribonuclease III)
- DKFZP434A062 (uncharacterized LOC26102)
- DPM2 (dolichyl-phosphate mannosyltransferase subunit 2, regulatory)
- ECD (ecdysoneless cell cycle regulator)
- EDEM3 (ER degradation enhancing alpha-mannosidase like protein 3)
- EN1 (engrailed homeobox 1)
- ENDOU (endonuclease, poly(U) specific)
- EPN2 (epsin 2)
- EPS8 (EGFR pathway substrate 8, signaling adaptor)
- ERLIN1 (ER lipid raft associated 1)
- ESR1 (estrogen receptor 1)
- FCAR (Fc alpha receptor)
- FOXC2 (forkhead box C2)
- FOXF1 (forkhead box F1)
- FOXI1 (forkhead box I1)
- FOXRED2 (FAD dependent oxidoreductase domain containing 2)
- GATA1 (GATA binding protein 1)
- GCAT (glycine C-acetyltransferase)
- GREM2 (gremlin 2, DAN family BMP antagonist)
- GRID2 (glutamate ionotropic receptor delta type subunit 2)
- H2BC8 (H2B clustered histone 8)
- HFE (homeostatic iron regulator)
- HNF4G (hepatocyte nuclear factor 4 gamma)
- HNRNPH2 (heterogeneous nuclear ribonucleoprotein H2)
- IDUA (alpha-L-iduronidase)
- IGF1R (insulin like growth factor 1 receptor)
- IL12A (interleukin 12A)
- IL16 (interleukin 16)
- IQSEC3 (IQ motif and Sec7 domain ArfGEF 3)
- ITGB1 (integrin subunit beta 1)
- JPT2 (Jupiter microtubule associated homolog 2)
- KRT5 (keratin 5)
- L1CAM (L1 cell adhesion molecule)
- LAP3 (leucine aminopeptidase 3)
- LGR4 (leucine rich repeat containing G protein-coupled receptor 4)
- MAGEB2 (MAGE family member B2)
- MAIP1 (matrix AAA peptidase interacting protein 1)
- MAPKBP1 (mitogen-activated protein kinase binding protein 1)
- MBNL1 (muscleblind like splicing regulator 1)
- NPAT (nuclear protein, coactivator of histone transcription)
- NPBWR2 (neuropeptides B and W receptor 2)
- NR0B1 (nuclear receptor subfamily 0 group B member 1)
- NR0B2 (nuclear receptor subfamily 0 group B member 2)
- PKP3 (plakophilin 3)
- PLCE1 (phospholipase C epsilon 1)
- PMM2 (phosphomannomutase 2)
- PNP (purine nucleoside phosphorylase)
- POLE2 (DNA polymerase epsilon 2, accessory subunit)
- PPARG (peroxisome proliferator activated receptor gamma)
- PRCP (prolylcarboxypeptidase)
- PRKAG2 (protein kinase AMP-activated non-catalytic subunit gamma 2)
- PRR16 (proline rich 16)
- PTK2B (protein tyrosine kinase 2 beta)
- REEP5 (receptor accessory protein 5)
- RRN3 (RNA polymerase I transcription factor RRN3)
- SH3BP5 (SH3 domain binding protein 5)
- SLC25A13 (solute carrier family 25 member 13)
- SLC27A3 (solute carrier family 27 member 3)
- SYNGR3 (synaptogyrin 3)
- TAFAZZIN (tafazzin, phospholipid-lysophospholipid transacylase)
- TBC1D1 (TBC1 domain family member 1)
- TEAD3 (TEA domain transcription factor 3)
- UBE2C (ubiquitin conjugating enzyme E2 C)
- UBQLN2 (ubiquilin 2)
- USP14 (ubiquitin specific peptidase 14)
- XRCC4 (X-ray repair cross complementing 4)

Down-regulated or lower (111):
- TIMM17B (translocase of inner mitochondrial membrane 17B)
- CREBBP (CREB binding lysine acetyltransferase)
- ERBB3 (erb-b2 receptor tyrosine kinase 3)
- ARIH1 (ariadne RBR E3 ubiquitin protein ligase 1)
- ELMO1 (engulfment and cell motility 1)
- BCL7A (BAF chromatin remodeling complex subunit BCL7A)
- CXCL2 (C-X-C motif chemokine ligand 2)
- ADGRA2 (adhesion G protein-coupled receptor A2)
- IL1B (interleukin 1 beta)
- PAFAH1B3 (platelet activating factor acetylhydrolase 1b catalytic subunit 3)
- FOLH1 (folate hydrolase 1)
- C1orf35 (chromosome 1 open reading frame 35)
- SACK1E (scaffolding CK1 anchoring protein E)
- CACNG1 (calcium voltage-gated channel auxiliary subunit gamma 1)
- CD84 (CD84 molecule)
- NQO2 (N-ribosyldihydronicotinamide:quinone dehydrogenase 2)
- ERBB2 (erb-b2 receptor tyrosine kinase 2)
- CDC14B (cell division cycle 14B)
- APBB2 (amyloid beta precursor protein binding family B member 2)
- ASMT (acetylserotonin O-methyltransferase)
- CAPRIN2 (caprin family member 2)
- TRAM2 (translocation associated membrane protein 2)
- EED (embryonic ectoderm development)
- DEGS1 (delta 4-desaturase, sphingolipid 1)
- ADGRE3 (adhesion G protein-coupled receptor E3)
- BCAR3 (BCAR3 adaptor protein, NSP family member)
- ANKHD1 (ankyrin repeat and KH domain containing 1)
- ECEL1 (endothelin converting enzyme like 1)
- CPN2 (carboxypeptidase N subunit 2)
- EPOR (erythropoietin receptor)
- STAT5B (signal transducer and activator of transcription 5B)
- GAS7 (growth arrest specific 7)
- FRAT1 (FRAT regulator of Wnt signaling pathway 1)
- ASNS (asparagine synthetase (glutamine-hydrolyzing))
- WNT6 (Wnt family member 6)
- DMWD (DM1 locus, WD repeat containing)
- APAF1 (apoptotic peptidase activating factor 1)
- GMIP (GEM interacting protein)
- ATP6V1D (ATPase H+ transporting V1 subunit D)
- CYP2C9 (cytochrome P450 family 2 subfamily C member 9)
- CAPN6 (calpain 6)
- KIFBP (kinesin family binding protein)
- APBA1 (amyloid beta precursor protein binding family A member 1)
- CDK2AP1 (cyclin dependent kinase 2 associated protein 1)
- NMT1 (N-myristoyltransferase 1)
- DYRK1B (dual specificity tyrosine phosphorylation regulated kinase 1B)
- ADCK2 (aarF domain containing kinase 2)
- MTMR7 (myotubularin related protein 7)
- MYL9 (myosin light chain 9)
- LPCAT4 (lysophosphatidylcholine acyltransferase 4)
- BTN3A1 (butyrophilin subfamily 3 member A1)
- DNAH3 (dynein axonemal heavy chain 3)
- AMH (anti-Mullerian hormone)
- JMJD6 (jumonji domain containing 6, arginine demethylase and lysine hydroxylase)
- ZC2HC1C (zinc finger C2HC-type containing 1C)
- BMP2 (bone morphogenetic protein 2)
- ENPP1 (ectonucleotide pyrophosphatase/phosphodiesterase 1)
- NRSN2 (neurensin 2)
- COL4A6 (collagen type IV alpha 6 chain)
- CDK10 (cyclin dependent kinase 10)
- BMP10 (bone morphogenetic protein 10)
- CRYBB1 (crystallin beta B1)
- ARHGAP33 (Rho GTPase activating protein 33)
- ALAD (aminolevulinate dehydratase)
- DSN1 (DSN1 component of MIS12 kinetochore complex)
- LSM14A (LSM14A mRNA processing body assembly factor)
- SRC (SRC proto-oncogene, non-receptor tyrosine kinase)
- DBN1 (drebrin 1)
- CD7 (CD7 molecule)
- ARL1 (ARF like GTPase 1)
- PHGDH (phosphoglycerate dehydrogenase)
- GPR161 (G protein-coupled receptor 161)
- CYP51A1 (cytochrome P450 family 51 subfamily A member 1)
- EFCAB14 (EF-hand calcium binding domain 14)
- GUCY1A2 (guanylate cyclase 1 soluble subunit alpha 2)
- FUT2 (fucosyltransferase 2 (H blood group))
- NET1 (neuroepithelial cell transforming 1)
- ARMC8 (armadillo repeat containing 8)
- FRAT2 (FRAT regulator of Wnt signaling pathway 2)
- CD164 (CD164 molecule)
- GPATCH3 (G-patch domain containing 3)
- DYNLL1 (dynein light chain LC8-type 1)
- NIBAN1 (niban apoptosis regulator 1)
- CR2 (complement C3d receptor 2)
- CRYZ (crystallin zeta)
- SLC14A2 (solute carrier family 14 member 2)
- AXIN1 (axin 1)
- NOP14-AS1 (NOP14 antisense RNA 1)
- OXCT1 (3-oxoacid CoA-transferase 1)
- ANKRD12 (ankyrin repeat domain 12)
- CEP57 (centrosomal protein 57)
- ENOPH1 (enolase-phosphatase 1)
- DDX19A (DEAD-box helicase 19A)
- DUSP3 (dual specificity phosphatase 3)
- AMD1 (adenosylmethionine decarboxylase 1)
- TRAPPC6A (trafficking protein particle complex subunit 6A)
- GPX7 (glutathione peroxidase 7)
- BOP1 (BOP1 ribosomal biogenesis factor)
- CLIC3 (CLIC family member 3)
- CD40 (CD40 molecule)
- FLJ11292
- DCAKD (dephospho-CoA kinase domain containing)
- DR1 (down-regulator of transcription 1)
- ZNF451 (zinc finger protein 451)
- CAPN9 (calpain 9)
- ADAM5 (ADAM metallopeptidase domain 5 (pseudogene))
- CNOT4 (CCR4-NOT transcription complex subunit 4)
- CDC16 (cell division cycle 16)
- PTPRC (protein tyrosine phosphatase receptor type C)
- APP (amyloid beta precursor protein)
- CLDN15 (claudin 15)

Gene set: CPC016 MCF7 24H-ag 592-10.0
